Organism: Homo sapiens
Source: Harmonizome dataset Tahoe Therapeutics Tahoe 100M Perturbation Atlas
Set type: drug perturbation
Association: gene-drug perturbation associations by differential expression of gene following drug perturbation
Measurement: gene expression by RNA-seq

Increased expression (100):
HYCC1 COL6A3 CXCL8 FTH1 PHLDA1 TENT5A SPAG9 RAB1A COL1A2 ERO1A MAP4K4 COPA P4HA1 SERPINE1 SPTBN1 TIMP3 ITGA2 LOX CDH13 SDC4 FN1 ECE1 ENO1 ZC3HAV1 IL6
PDIA6 COL7A1 KDM6A PGK1 SLC25A37 HILPDA PCBP2 HMGA2 HNRNPDL TTC3 HIP1 NRXN3 IKBIP HELZ ITGA5 YME1L1 RAB6A MIMS1 EMP1 TPR DPY19L1 ARID1A RICTOR PRKD3 PLAUR
RBM39 CBFA2T2 NPEPPS CYLD SRP54 ROCK1 USP34 RAD23B ERBIN FLOT1 NFKBIZ STC1 RHEB DDIT4 RLF VEGFA TENT2 TM4SF1 PDPK1 HLA-A PDIA3 ATP13A3 FNBP4 SMARCC1 RSRC2
HERC1 EFNA5 CAPN2 KTN1 USP3 COL1A1 SLC2A3 HUWE1 PTP4A2 LMAN1 FLNB AP3B1 IFIH1 HIBADH NCOR1 KLF7 AKAP12 PHF20 LAMP2 KMT2E CD164 FRMD4A EDIL3 FBXO7 ZCCHC7

Decreased expression (100):
IGFBP3, GAPDH, MT2A, RPL11, TGFBI, VCL, FTL, HNRNPA2B1, B2M, CALD1, MBD5, CAV1, HLA-B, HSPA5, DCBLD2, IARS1, MYOF, LRRFIP1, DST, MEF2A, SLC4A7, PABPC1, RTN4, PTPN12, PRELID2,
PRKDC, HDLBP, PDLIM5, MBNL1, GSE1, ZSWIM6, IGFBP7, HSP90AA1, RPL15, KCNMA1, RAD51B, CD44, LAMB1, EXOC6B, ZNF395, IGFBP5, HNRNPU, MAML2, HIVEP3, SMYD3, RPS2, PTPN14, ANKRD17, MORF4L2, H3-3B,
PSD3, SUB1, MYH9, JAK1, RPS5, GFPT2, PRKCA, BSG, ZNF736, USP8, SEC63, MTPN, NT5C2, AKT3, SH3RF1, FAM13B, PHF21A, PRKG1, NDFIP1, KDM3B, DOCK7, NCOR2, POLR2A, FER, BCAS3,
USP33, RBFOX2, MYLK, PTPN1, EGFR, SOD2, CXCL3, PALLD, SRPK2, DPYD, GMDS, RALA, CLIC4, PTGES2, CCDC88A, CAMTA1, SF3B1, NALF1, DKK3, GBE1, DHX15, KIF5B, RPS12, SPATS2, MRPS27

Gene set: Regorafenib_SW 1088
Regorafenib perturbation in SW 1088 cell line (Tahoe Therapeutics)
